# AE-94-ZD47_10uM

Organism: Homo sapiens
Source: Harmonizome dataset NIBR DRUG-seq U2OS MoA Box Gene Expression Profiles
Set type: drug perturbation
Association: gene-drug perturbation associations by differential expression of gene following drug perturbation
Measurement: gene expression by RNA-seq

Dose=10uM, SB 203580, p38 MAPK Inhibitors;Stress-Activated Protein (SAP/Jun) Kinase Inhibitors;Calcium Channel Activators targeting MAPK14, CSNK1D, GAK, MAPK11, MAPK12, RIPK2 (Novartis, 176155)

Increased expression (38):
- MT1E (metallothionein 1E)
- ATP6V0B (ATPase H+ transporting V0 subunit b)
- TIMP1 (TIMP metallopeptidase inhibitor 1)
- CCNI (cyclin I)
- ITGB5 (integrin subunit beta 5)
- HDAC5 (histone deacetylase 5)
- CMTM3 (CKLF like MARVEL transmembrane domain containing 3)
- RPL18 (ribosomal protein L18)
- MT2A (metallothionein 2A)
- IL18 (interleukin 18)
- ITPA (inosine triphosphatase)
- HRNR (hornerin)
- MAP2K3 (mitogen-activated protein kinase kinase 3)
- KISS1 (KiSS-1 metastasis suppressor)
- DUS1L (dihydrouridine synthase 1 like)
- SPHK1 (sphingosine kinase 1)
- EIF4EBP1 (eukaryotic translation initiation factor 4E binding protein 1)
- RHOC (ras homolog family member C)
- CSRP1 (cysteine and glycine rich protein 1)
- DDX41 (DEAD-box helicase 41)
- TGM2 (transglutaminase 2)
- MRPL13 (mitochondrial ribosomal protein L13)
- NPC2 (NPC intracellular cholesterol transporter 2)
- CST3 (cystatin C)
- GLRX (glutaredoxin)
- RPS4X (ribosomal protein S4 X-linked)
- CCDC85B (coiled-coil domain containing 85B)
- GUK1 (guanylate kinase 1)
- STX10 (syntaxin 10)
- SAPCD2 (suppressor APC domain containing 2)
- TNFRSF12A (TNF receptor superfamily member 12A)
- PSMD12 (proteasome 26S subunit, non-ATPase 12)
- NNMT (nicotinamide N-methyltransferase)
- CIB1 (calcium and integrin binding 1)
- MT1H (metallothionein 1H)
- CTSB (cathepsin B)
- MYL12A (myosin light chain 12A)
- ARPC1B (actin related protein 2/3 complex subunit 1B)

Decreased expression (39):
- CLPTM1L (CLPTM1 like)
- TPM1 (tropomyosin 1)
- TMSB4X (thymosin beta 4 X-linked)
- S100A10 (S100 calcium binding protein A10)
- GLS2 (glutaminase 2)
- SNAPC1 (small nuclear RNA activating complex polypeptide 1)
- CRYAB (crystallin alpha B)
- FOXS1 (forkhead box S1)
- KRT17 (keratin 17)
- ADGRG1 (adhesion G protein-coupled receptor G1)
- CLIC3 (CLIC family member 3)
- TAGLN (transgelin)
- TNNT1 (troponin T1, slow skeletal type)
- CLDN4 (claudin 4)
- CXCL14 (C-X-C motif chemokine ligand 14)
- SERPINH1 (serpin family H member 1)
- ANXA2 (annexin A2)
- ACTG1 (actin gamma 1)
- ID1 (inhibitor of DNA binding 1)
- JPT1 (Jupiter microtubule associated homolog 1)
- HSPB1 (heat shock protein family B (small) member 1)
- RBM3 (RNA binding motif protein 3)
- TFDP1 (transcription factor Dp-1)
- HNRNPA2B1 (heterogeneous nuclear ribonucleoprotein A2/B1)
- SERPINE1 (serpin family E member 1)
- HNRNPD (heterogeneous nuclear ribonucleoprotein D)
- C5orf46 (chromosome 5 open reading frame 46)
- PTMA (prothymosin alpha)
- CD70 (CD70 molecule)
- CRIP2 (cysteine rich protein 2)
- KRT81 (keratin 81)
- ANXA8L1 (annexin A8 like 1)
- MAGED1 (MAGE family member D1)
- KRT10 (keratin 10)
- YBX1 (Y-box binding protein 1)
- MFAP2 (microfibril associated protein 2)
- HR (HR lysine demethylase and nuclear receptor corepressor)
- NECTIN2 (nectin cell adhesion molecule 2)
- ZNF467 (zinc finger protein 467)

Link: https://pubchem.ncbi.nlm.nih.gov/compound/176155
